Organism: Homo sapiens
Source: Enrichr library LINCS L1000 Chem Pert
Set type: genes differentially expressed after treatment with a drug or compound
Resource: https://clue.io/

Up-regulated or higher (257):
AHNAK, CEP76, TLCD3A, APOO, CCDC25, NR4A1, ADCY2, EIF3M, GALE, BRAP, HIC2, PROM1, ENPP1, ANXA4, ABCF2, TCP11L1, CYP2W1, CDC14B, TMEM97, ARHGEF15, EMSY, RAP1GAP, TMCC1, EPHX2, CDC25B,
AGTR2, CDC14A, INTS3, GOLGA1, ZC3H7B, DHRS2, ISL1, SLC2A6, ESR1, ATXN10, BAG3, UNC93B1, ARHGAP22, NFATC3, CASQ1, AKIRIN2-AS1, PRCP, NEMP1, CBLL1, CA12, PUDP, EPOR, MTERF3, BAP1, UBQLN2,
ASMTL, FOXF1, POLE2, ARHGAP28, CLEC4A, FAIM, ABCA4, ABCA5, P4HTM, APLNR, SPAG7, HNF4G, ANK1, CEP68, CFH, ARMC1, GMFB, GYPA, OR2B2, IL6ST, DST, TAFAZZIN, PSIP1, JPT2, ACTG1,
ACTL7A, IGSF9B, SIRT3, HIGD1B, MVB12B, ATG9A, ZWINT, EPB41L2, KLHL21, AASS, CDC40, CNKSR1, ADAM11, EDDM3B, OLFML2B, PKLR, HLA-DRA, ESD, CCHCR1, TBXA2R, CTRB2, CREB3L1, KCNN1, UGT8, PLS1,
APOC4, GRK6, LRRC14, PKP3, SMC1A, IDUA, ITPR1, TMEM230, FERMT2, ARL8B, APOOL, PNMA2, LAP3, ABHD2, PRY, GTF2H3, ATXN2L, CCR9, ASCL1, ASRGL1, ITSN1, NUDT21, CTBP2, EDEM3, LOXL2,
BTD, NOX5, ARHGEF3, BBX, GABRB3, ST7, FOXC2, APOE, SPACA9, TRAPPC3, FAAP100, ARID4A, CLU, ABCD3, IGFBP1, CD53, CCDC106, GABRA3, ASGR2, MTERF4, GRN, HLF, APMAP, AGTR1, GPR107,
CMAS, ADAM18, VAV3, ATP11A, PSMB8, CAPN10, SPDL1, ABI3BP, CPD, IVNS1ABP, ANKMY1, FRYL, ITGB3BP, DPM2, ERLIN1, ISYNA1, GRM1, CACNG4, FBXL12, CORO1A, CCL25, RGS9, ARHGAP19, HIGD2A, PPFIBP1,
CDKN2D, HCG4B, C1QB, COL1A1, NPAS2, AKR1B1, ASH1L, ADD1, DNAI7, ARIH2, GTF2F1, ALDH1L1, KIF5C, PLCE1, CCDC59, DKK3, AKT1, CACNG5, CDKN2A, ADCYAP1, DCAF11, AK2, NPHP4, PTK2B, ASCL3,
CILP, CDHR1, CEP72, FLJ42627, AKR1C2, CALM3, CRIM1, BRCA2, SNCA, ERAL1, NOSIP, HOXA11, KIF2C, MPIG6B, SUB1, STIMATE, CYP2R1, ATP2B1, APEH, FOXRED2, BIRC2, ETV2, CLN5, CD93, MIA2,
TMEM156, ADH5, PPIL2, CD164, SORBS3, NR3C1, HAUS5, HNRNPAB, ENSA, ASIC2, APC2, DYNC1LI2, DLGAP4, CDH15, LONP2, NKAPD1, ACSF2, ABI2, HTR5A, CCDC144A, EZH1, DAPK1, PAX4, RAD51C, NOX4,
CA5BP1, DNAI2, C11orf71, CALU, MRPL11, FAM149B1, VWA7

Down-regulated or lower (111):
- ABHD2 (abhydrolase domain containing 2, acylglycerol lipase)
- ACAN (aggrecan)
- ACTR5 (actin related protein 5)
- ADGRB3 (adhesion G protein-coupled receptor B3)
- AFF2 (ALF transcription elongation factor 2)
- AGXT (alanine--glyoxylate aminotransferase)
- AIF1 (allograft inflammatory factor 1)
- AKR7A3 (aldo-keto reductase family 7 member A3)
- AMBN (ameloblastin)
- ANKRD34C (ankyrin repeat domain 34C)
- ANXA5 (annexin A5)
- AP4S1 (adaptor related protein complex 4 subunit sigma 1)
- APAF1 (apoptotic peptidase activating factor 1)
- ARF1 (ARF GTPase 1)
- ARHGDIB (Rho GDP dissociation inhibitor beta)
- ARHGEF10 (Rho guanine nucleotide exchange factor 10)
- ARHGEF40 (Rho guanine nucleotide exchange factor 40)
- ARMH3 (armadillo like helical domain containing 3)
- ASB1 (ankyrin repeat and SOCS box containing 1)
- ATG2B (autophagy related 2B)
- ATP5F1C (ATP synthase F1 subunit gamma)
- ATP6V1D (ATPase H+ transporting V1 subunit D)
- AURKA (aurora kinase A)
- BABAM2 (BRISC and BRCA1 A complex member 2)
- BAD (BCL2 associated agonist of cell death)
- BCAR3 (BCAR3 adaptor protein, NSP family member)
- BHLHE40 (basic helix-loop-helix family member e40)
- BMP1 (bone morphogenetic protein 1)
- BMP15 (bone morphogenetic protein 15)
- BTN3A1 (butyrophilin subfamily 3 member A1)
- C22orf46P (chromosome 22 open reading frame 46, pseudogene)
- C2CD2 (C2 calcium dependent domain containing 2)
- CD7 (CD7 molecule)
- CD84 (CD84 molecule)
- CD86 (CD86 molecule)
- CDC123 (cell division cycle 123)
- CDC14A (cell division cycle 14A)
- CDC5L (cell division cycle 5 like)
- CENPA (centromere protein A)
- CFLAR (CASP8 and FADD like apoptosis regulator)
- CIC (capicua transcriptional repressor)
- CLDN9 (claudin 9)
- CNIH1 (cornichon family member 1)
- CNTNAP1 (contactin associated protein 1)
- COBLL1 (cordon-bleu WH2 repeat protein like 1)
- COL2A1 (collagen type II alpha 1 chain)
- COPB2 (coat protein complex I subunit beta 2)
- CRISP3 (cysteine rich secretory protein 3)
- CRK (CRK proto-oncogene, adaptor protein)
- CXCL12 (C-X-C motif chemokine ligand 12)
- DAXX (death domain associated protein)
- DEGS1 (delta 4-desaturase, sphingolipid 1)
- DICER1 (dicer 1, ribonuclease III)
- DLX4 (distal-less homeobox 4)
- DNAI1 (dynein axonemal intermediate chain 1)
- DPP6 (dipeptidyl peptidase like 6)
- DR1 (down-regulator of transcription 1)
- DZIP3 (DAZ interacting zinc finger protein 3)
- EIF4G1 (eukaryotic translation initiation factor 4 gamma 1)
- ELMO1 (engulfment and cell motility 1)
- EOGT (EGF domain specific O-linked N-acetylglucosamine transferase)
- EPHA5 (EPH receptor A5)
- ERP44 (endoplasmic reticulum protein 44)
- EVA1B (eva-1 homolog B)
- EXTL3 (exostosin like glycosyltransferase 3)
- FERMT2 (FERM domain containing kindlin 2)
- FHL1 (four and a half LIM domains 1)
- FLNB (filamin B)
- FXYD6 (FXYD domain containing ion transport regulator 6)
- GABRE (gamma-aminobutyric acid type A receptor subunit epsilon)
- GAD1 (glutamate decarboxylase 1)
- GFI1B (growth factor independent 1B transcriptional repressor)
- GGA1 (golgi associated, gamma adaptin ear containing, ARF binding protein 1)
- GIPC1 (GIPC PDZ domain containing family member 1)
- GNAL (G protein subunit alpha L)
- GOLGA7 (golgin A7)
- GPATCH3 (G-patch domain containing 3)
- HAUS5 (HAUS augmin like complex subunit 5)
- HIF1AN (hypoxia inducible factor 1 subunit alpha inhibitor)
- HLA-DRA (major histocompatibility complex, class II, DR alpha)
- IGSF3 (immunoglobulin superfamily member 3)
- IPO13 (importin 13)
- KCNK15 (potassium two pore domain channel subfamily K member 15)
- KDSR (3-ketodihydrosphingosine reductase)
- KEAP1 (kelch like ECH associated protein 1)
- KYAT3 (kynurenine aminotransferase 3)
- LMX1B (LIM homeobox transcription factor 1 beta)
- LSR (lipolysis stimulated lipoprotein receptor)
- LYRM1 (LYR motif containing 1)
- MRPL19 (mitochondrial ribosomal protein L19)
- NCK2 (NCK adaptor protein 2)
- NRAS (NRAS proto-oncogene, GTPase)
- NUP133 (nucleoporin 133)
- OXCT1 (3-oxoacid CoA-transferase 1)
- PAICS (phosphoribosylaminoimidazole carboxylase and phosphoribosylaminoimidazolesuccinocarboxamide synthase)
- POLG2 (DNA polymerase gamma 2, accessory subunit)
- PRKACA (protein kinase cAMP-activated catalytic subunit alpha)
- PSME2 (proteasome activator subunit 2)
- RPL39L (ribosomal protein L39 like)
- RXYLT1 (ribitol xylosyltransferase 1)
- STAT5B (signal transducer and activator of transcription 5B)
- TFDP1 (transcription factor Dp-1)
- TIMM17B (translocase of inner mitochondrial membrane 17B)
- TMEM242 (transmembrane protein 242)
- TOMM70 (translocase of outer mitochondrial membrane 70)
- TPD52L2 (TPD52 like 2)
- TRIB1 (tribbles pseudokinase 1)
- TSPAN4 (tetraspanin 4)
- UBE3C (ubiquitin protein ligase E3C)
- WASF3 (WASP family member 3)
- ZC2HC1C (zinc finger C2HC-type containing 1C)

Gene list: CPC012 PC3 24H-BRD-K81795824-10.0
